Gene set: CPED1
Species: Homo sapiens
Database: Harmonizome dataset LINCS L1000 CMAP CRISPR Knockout Consensus Signatures
Description: cadherin-like and PC-esterase domain containing 1.  (NCBI Entrez Gene Database, 79974)
Link: https://ncbi.nlm.nih.gov/gene/79974
Set type: gene perturbation
Association: gene-gene associations by differential expression of gene A following perturbation of gene B
Measurement: gene expression by L1000 assay

Increased expression (250):
DPYSL3 CHST15 IFIT1 IFI6 SPARC MX1 CXCL14 HS2ST1 ANOS1 IFI44 MEF2C THBS2 ARID4A CDCA4 BGN ISG15 COL3A1 RPS4Y1 ZBTB18 ASPN CFI ARHGAP29 ADGRF5 OPHN1 STXBP2
HERC5 ENPP4 COL10A1 BMP4 PTPRE PODXL RGCC IFITM1 CD99 LMO2 LSM5 WLS SLC43A3 LAPTM5 OAS2 RTN2 CLEC2B AQP1 OAS3 IFI27 PDE4B SLC35E2B PDLIM3 TMSB15A MAP7
HBB CD93 MXRA5 MFAP2 SRPX IGF1 ANXA3 ACSL5 ATP10B MTUS1 MB CASP2 INSR YWHAE ACKR3 CPS1 MN1 HELLS ARHGDIB BRCA1 RNASE6 FABP4 RXYLT1 CD302 PELI1
CYP2B6 IFI44L METRN DDX60 CPE MYO1C HEY1 OAS1 CILP CASP10 NFIB NBPF10 ADGRG6 EEF1A2 REEP1 CLIC5 HEY2 IFITM3 NRN1 IFIT3 EXPH5 C4BPA TARDBP CD200 RGS5
ANXA6 KCNJ15 PROM1 AQP9 MARCKSL1 NLGN4X HNRNPA3 AEBP1 CTNNAL1 C5AR1 OXA1L SLC11A1 MYH10 NID1 HSDL2 ANKS1B CALCRL RAPSN IFI16 PSD3 PTGIS CADPS2 ZFPM2 EIF1AY VCAN
RASSF2 JPT2 THEMIS2 SPARCL1 PCCA HERPUD1 HS3ST1 TNFAIP6 PLXNC1 DDAH1 ALCAM KDM5D FASN HNRNPK TPPP3 GUSB CBX3 COL1A2 FRZB RIGI MYL2 CEP43 S100A12 ASRGL1 UBR7
OLFM1 SCD MERTK FAM111A PMS1 LUM CXADR LY6E MYO5C PDIA3 RUFY3 IARS2 CDC7 ITPRID2 SERBP1 DHFR MSLN DCN SMC1A CSGALNACT1 STON1 CCR1 ZBED1 NPM3 FST
RBBP8 GAS1 MYL1 STAP2 SLC39A8 NT5E CHEK2 SEPTIN10 SCGB2A1 PRKD3 ATP1A2 CRISPLD2 NDN IFITM2 BCHE VWF DRAM1 HERC6 HHEX FCGRT ATP2A2 SCD5 TFAP2C SRSF6 FAT4
FOXM1 ENTREP1 BCLAF1 RNF38 GALNT6 DKK3 HNRNPH1 DOCK4 MYBPC1 RUBCNL KLHL23 HSD17B6 KCNJ2 WDFY3 SLC38A2 SLC16A6 IRAK3 SLC35A5 GPM6A ACADM FGR SLC7A5 DCHS1 NMU PCP4
ABHD10 CD300A COLEC12 NINL ARG2 FILIP1L HMGN1 IPO9 TXNIP GRAMD1C FSTL1 PAXBP1 SRP9 GRHL2 CD163 CDC20 GGCT BMX CCND2 DHCR24 UNG PADI2 RRM1 TPD52 RUNX1

Decreased expression (250):
CXCL13, RRS1, COG7, AKR1B10, KRT14, KRT17, SPRED2, PEG10, FIS1, AKR1C3, KRT16, WDR7, UCHL1, PI3, SSBP2, IL32, CST7, CD3D, RELB, ITK, AKR1C2, TIMM22, HMOX1, CYB5A, LBH,
ZNF91, CXCL8, GZMA, BAMBI, S100A2, GCNT3, MT1X, HSPB1, PDZK1IP1, SLC2A1, CCL5, SFN, DNAJB2, AMDHD2, ASNS, KRT81, BIRC3, DEPP1, KRT6A, TRIB2, STK26, RGS2, CCN3, JUNB, ROBO1,
JMJD6, IKBKE, BPGM, CCL19, IL2RG, CTSW, DUSP2, PFKP, RRAS, KRT7, TNFAIP8, GZMH, TUBB2A, CSTA, ASS1, AKR1C1, WT1, GNA11, LITAF, GAREM1, GOLT1B, CRYAB, PHLDA2, MMP7, TARP,
FOXD1, MUC5B, BMERB1, GZMB, FAM117A, SMAD7, TNFRSF12A, PTGER4, TM4SF1, GALNT14, CD8A, CIDEC, SIX2, ETHE1, PFN2, SPIB, POLDIP2, NKG7, ARFGEF1, BCL3, XIC, LGALS2, LMNA, MGST3, PRF1,
PCOLCE2, CSRP3, FXYD2, ATG101, SERPINB7, CD7, COXFA4L2, TOX3, SLC38A6, LCK, PTPRCAP, MT1G, TRIM29, ACAP1, ADAMDEC1, GCLC, COG5, MXRA7, DUSP14, SLC44A4, IL7R, LYRM4, HDAC9, CALB1, PGGHG,
TIMM17B, GZMK, LTB, CD96, HSPA1A, CA12, SPART, DSP, DDA1, EMX2, CRH, CD247, RABAC1, ABCC3, AKR1B1, LCN2, EYA2, HBD, KLF9, ELL2, REXO2, SERPINB2, MIR22HG, UTP3, GARS1,
DNM1L, IL2RB, RUNX3, RNF125, CD3E, MAST4, FGB, GALNT1, SLC4A4, SSX1, BIK, GPR171, CLTB, SIRT7, MIA, CD2, RND1, ITGB4, STK39, SOCS6, RASGRP1, GCLM, IDS, IFT20, SNAI2,
PARL, NPIPB3, MCOLN1, MEOX1, SERPINB5, TAGLN2, BEX3, EMC3, NCDN, CXCL5, DOCK10, SLC2A6, MT1E, SMAD3, TCEAL9, ZCCHC2, SPRR1B, ZAP70, MXI1, KYNU, NEO1, PPP3CC, PREPL, CCR7, CCL20,
ATP5MF, DGKA, INA, PJA1, CXCL9, TNFRSF4, CMAHP, GPRC5A, DENND1B, CYP24A1, SLC7A1, DNAJC2, ACAN, ZNHIT1, IL18, ANGPT1, NEAT1, SINHCAF, ZNF394, CHPF2, PPP1R15A, CLGN, SYT1, ASPH, ALDH3A1,
STX8, AVPI1, OPTN, EYA1, CUX1, MXD4, INPP4B, UPP1, OSBPL1A, STAT4, ATP2B1, SMURF1, OSBPL10, DHRS7, IRF4, EPHA2, TRAT1, SGCE, TLE5, MVP, GALNT3, BUD23, FSTL3, CXCL10, RHOF
